Bleeding Areas Subarachnoid Hemorrhage GSE79416 1
Mus musculus, Enrichr library RNAseq Automatic GEO Signatures Mouse

Study: GSE79416
Set type: genes differentially expressed between conditions of a GEO RNA-seq study

Up-regulated or higher (250):
5730455P16Rik, A2m, AB124611, Acbd4, Acer2, Ahcy, Ak6, Akr1b8, Aldh1a2, Aldh6a1, Alox5ap, Angptl4, Anxa7, Apod, Apoo-ps, Arg1, Arhgap11a, Arl4a, Arl6ip1, Armcx5, Asl, Asns, Babam2, Bcl2a1b, Bin2,
Btf3l4, C1qa, C1qb, C1qc, C3ar1, C4b, C5ar1, Capg, Ccl12, Ccl2, Ccl21f, Ccl6, Ccl7, Ccl9, Ccr1, Cd300lb, Cd52, Cd53, Cd63, Cd68, Cdk5rap3, Cdkl4, Cebpd, Cetn3, Cfh,
Chil3, Cirbp, Clec4d, Clic1, Clu, Cnbp, Cnn3, Coq8a, Cp, Creg1, Cryl1, Csf2rb, Ctsc, Ctsl, Ctsz, Cyb5r3, Cyba, Cyp1b1, Cyth4, Ddx21, Dipk1a, Drap1, Dynlt2b, Ech1, Eci2,
Eif3e, Eif3f, Eif4b, Eml2, Ezh1, F13a1, Fam111a, Fau, Fcer1g, Fcgr2b, Fcgr3, Fgfbp1, Fgfrl1, Fgr, Flnc, Flywch2, Fth1, Ftl1, Fundc2, Galnt16, Gfap, Gli1, Glp2r, Glycam1, Gm10705,
Gm13597, Gm9794, Gmpr, Gstp1, Gusb, Gsr, Gvin3, H2bc27, H4c12, Hcar2, Hcls1, Hmox1, Hspa2, Hspb6, Idh2, Ifi30, Ifitm2, Ifitm3, Il1r2, Inpp5k, Itgb2, Itih3, Itm2c, Khk, Klf15,
Klhdc9, Klhl23, Lgals1, Lgals3, Lilrb4a, Lilrb4b, Lrg1, Lrig1, Mafk, Matn2, Meis3, Hgf, Mgst3, Micu3, Mmp14, Mpv17l, Mrpl2, Ms4a6c, Msln, Msn, Msr1, Msrb1, Mt1, Mtmr11, Ncf1,
Ndufb4c, Nln, Nop14, Nt5c, Nudt22, Nupr1, Ociad2, Osmr, Parp3, Pcyox1, Pdlim4, Pdpn, Phf20, Pirb, Pithd1, Pkia, Plek, Plin2, Pnpo, Pole3, Ppp1r14b, Prg4, Pros1, Ptpn6, Ptprc,
Ptx3, Rab32, Rab34, Rabac1, Rad18, Ralb, Rbfa, Rbm11, Rbm3, Retsat, Rnf2, Rpap2, Rpl14, Rpl17, Rpl3, Rpl38, Rps27a, Rps6ka5, Rwdd2a, S100a13, S100a4, S100a6, Sat1, Sbno2, Scn10a,
Sdhaf1, Serpina3n, Sesn1, Sgk1, Spp1, Sh3yl1, Slamf9, Slbp, Slc14a1, Slc25a11, Slc25a16, Slc25a17, Slc39a1, Slc6a15, Slco1a4, Slfn4, Smim19, Socs3, Spint2, Srgn, Srp54a, Stat3, Tagln2, Tceal3, Tfr2,
Tgfbi, Tgm2, Thap12, Timp1, Tlr13, Tlr2, Tlr7, Tmem176a, Tmem176b, Tnf, Tnfrsf1a, Tomm20, Tspo, Tubb6, Tyrobp, Ugt1a6a, Upp1, Uri1, Vasp, Vim, Vps11, Vwa5a, Vwf, Wnt10b, Zfp189

Down-regulated or lower (250):
4933427D14Rik 5031439G07Rik 5830417I10Rik Abca8a Abcc5 Acsl6 Adam19 Adcy3 Adcyap1 Adgrb1 Afap1 Afdn Aff3 Agap1 Agpat1 Agrn Akt2 Ank1 Ankrd52 Apln Arhgap31 Arhgef18 Arhgef7 Ark2c Asrgl1
Bbs1 BC024978 Bcl2 Bcor Brd3 Btg2 Cacna1g Cacng2 Calr Camkk2 Cbfa2t3 Ccdc88c Cdyl2 Cenpf Chd5 Clstn3 Cmtm5 Col11a2 Col15a1 Crh Cx3cl1 Cxcl12 Cyp51 D430041D05Rik Daam2
Dag1 Ddi2 Disp3 Dlx1 Dmtn Dnajb5 Dnmt3a Dop1b Dtna Dusp1 Dusp6 Egr2 Egr3 Eif4e1b Eml5 Emp2 Epb41l1 Ephb1 Fanci Fbln2 Fktn Fnbp1l Fos Fosl2 Fubp1
Gbp4 Gcn1 Gdpd5 Ggcx Gldc GM10040 Gm14391 Gm14399 Gm15425 Gm16331 Gm26937 Gm6211 GM9864 Gpc1 Gpr17 Gpr3 H1f3 H2-T24 H3c10 Hectd2 Hhip Hipk4 HIST1H2AP Hivep1 Hmgcr
Hmgcs1 Hnrnph1 Homer1 Hs3st2 Idi1 Igsf9b Il33 Iqsec3 Itpr1 Itsn1 Jcad Kcna6 Kcnb1 Kcnc1 Kcnf1 Kcnq2 Kdr Klf10 Klhdc7a Klhl3 Lamc1 Lims2 Lingo1 Lrp4 Maml3
Map3k19 Marcks Marcksl1 Mark1 Mast2 Mdga1 Mdn1 Megf11 Mettl16 Mfap3 Mfge8 Mgat5 Mical3 Midn Mki67 Mmp17 Myh14 Myo18a Myo6 Myt1l Nat8f3 Ncam1 Ncan Ncoa3 Nectin1
Neto2 Nfasc Nipal4 Arc Notch2 Npas4 Nptx2 Nr4a1 Numbl Nup210 Nwd1 Oprd1 P2ry12 Pacs2 Pcdh15 Pcsk1 Pde4dip Pdgfb Pdzph1 Per2 Per3 Phgdh Phkg1 Phtf1 Piga
Pik3c2b Pisd-ps2 Pitpnc1 Pitpnm3 Pltp Plxnb3 Ppargc1b Ppm1h Prex1 Prrg1 Ptprb Ptprf Pxdn R3hdm1 R3hdm2 Rbm28 Rgs5 Rimbp2 Rmnd1 Rnf152 Rpe65 Rph3a Rtl6 Sbk1 Scube1
Sdk2 Sema4a Sema5a Sema6a Sgsm1 Shank2 Shc3 Slc2a13 Slc2a5 Slc38a1 Slc38a12 Slc38a6 Slc6a11 Slc7a10 Smarca4 Snap91 Sox8 Spock2 Spred3 Sqle Srebf2 Srpk1 Ssbp3 Sstr2 Stard9
Syne2 Tbx22 Tet1 Tet3 Tln2 Tmcc3 Tmem72 Tns3 Tpcn1 Tra2a Trio Tyro3 Ubqln4 Ubxn2b Ugt8a Unc13a Unc5b Usp19 Utp14b Vgf Wdr31 Wwc1 Zc3h13 Zdhhc14 Zmynd8
